Gene list: AB-16-SB72_0.01uM
Species: Homo sapiens
Database: Harmonizome dataset NIBR DRUG-seq U2OS MoA Box Gene Expression Profiles
Description: Dose=0.01uM, 3-(5-(4-(1H-Imidazol-1-yl)phenyl)-1-(4-carbamoyl-2-methylphenyl)-1H-pyrrol-2-yl)propanoic acid, ADH5) Inhibitors;Alcohol Dehydrogenase class-3 (GSNOR targeting ADH5 (Novartis, 44623946)
Link: https://pubchem.ncbi.nlm.nih.gov/compound/44623946
Set type: drug perturbation
Association: gene-drug perturbation associations by differential expression of gene following drug perturbation
Measurement: gene expression by RNA-seq

Increased expression (39):
CDC42EP1 CCDC85B GRINA PITX1 SH3BGRL3 ZNF358 FTL TAGLN2 RPS2 ATF4 SDC4 RHOC PPP1R14B SELENOW RAB1B MT2A MLF2 SERF2 CSRP1 MZT2B FBXW5 ATP5F1D SRMS RPL29 PNO1
METTL26 MRPL12 OAZ1 PFN1 FSCN1 RANGAP1 PKM LY6E GPX4 HMGA1 EIF4EBP1 CAPNS1 PPIB ZYX

Decreased expression (9):
- RPS27A (ribosomal protein S27a)
- CCNB1 (cyclin B1)
- POP5 (POP5 ribonuclease P/MRP subunit)
- CALM2 (calmodulin 2)
- RRM2 (ribonucleotide reductase regulatory subunit M2)
- LDHB (lactate dehydrogenase B)
- KRT10 (keratin 10)
- RPS13 (ribosomal protein S13)
- GNB4 (G protein subunit beta 4)
